# BRD-K19387722

Organism: Homo sapiens
Source: Harmonizome dataset LINCS L1000 CMAP Chemical Perturbation Consensus Signatures
Set type: small molecule perturbation
Association: gene-small molecule associations by differential expression of gene following small molecule perturbation
Measurement: gene expression by L1000 assay

Increased expression (277):
MTNR1A, TRMT44, TAAR3P, OR2J3, RPL7A, EDA, HOXB9, PHEX, PAXBP1, ABCC9, RPLP0, PKD2L2, KISS1, TBC1D22A, ZNF286A, DHX35, KRT37, NUDT13, ARIH2, RPL17, TRMT9B, LINC02249, PRDM11, ACOXL, SEPHS1,
EVC, ERCC3, COL19A1, CNGB1, PHB2, SEPTIN8, MCM9, NPHP4, FAM120C, PAXIP1, ZBTB33, PNMA3, CREBZF, IFT52, TEX12, PDE8B, MSI1, PCDHGB4, MCM3AP-AS1, TGFA, FOXC1, DNAAF5, INSL5, MERTK, CSGALNACT1,
RRH, DNAJC9, CRYZL1, NRN1, ACP6, CCL17, NCAPH, CLEC16A, KIF5B, GALNT12, RPS24, MRPL36, ETV3, LBR, ZNF37BP, PTTG2, MAML3, PRORP, ZBTB16, PSMB5, LINC01587, LDHB, NUP205, NUP160, TARBP2,
MED31, GJA4, FIRRM, HAVCR1, SLC25A40, NGDN, SHH, GMPR2, CLEC1A, NTN3, UCKL1, CEP350, ELAC1, CPVL, PHACTR2, FOXC2, H2BC13, VWA7, BTBD1, SPDL1, FAM124B, SSX7, TFDP1, MKS1, CEP290,
UPF3A, MRPS14, TRMT13, CLDN15, YAF2, ADCY6, POLR1F, GCFC2, BBS4, ACTL8, LRP5L, RPGRIP1L, FAM66D, REPS1, NCAPG2, ACTR3B, RYK, PTPRM, ACVR2B-AS1, BMP8A, EPS8, DOCK1, PDE9A, YIF1B, NPAT,
POLR3K, PHF10, CYBRD1, DDX19A, BTBD3, EFHC2, POP1, GPR45, PRKD3, BBOF1, ANP32A, ABCA1, MAPKAPK5, NIPSNAP2, GUCA1B, KIF14, CCNT2, ITPR1, BCL2L10, ASB13, MAPRE1, OPRM1, DCAF6, NINL, HDAC2,
COMT, KIF18B, MIS18A, SNHG20, LMNB2, STK26, ZNF334, DZANK1, PDLIM4, IFT56, NME4, TSNAXIP1, AMD1, SSH1, ARL5A, WRN, ORC2, HOXA10, E2F5, PNLIPRP1, PARD6A, MTF2, KIF15, BMX, PDSS1,
TUBGCP3, NOC3L, ANKRD36BP2, CDKAL1, ZNF76, DRD3, NDUFA2, ABCB7, NAXD, MARCHF7, ZNF43, RPIA, NUBP2, NMB, RAD51C, RITA1, RAD51D, TRMT2B, DIO3, CLCN2, ADRA1D, IL9, CUX1, NEIL1, CD9,
CCL14, KCNJ16, DGUOK, CAPN7, BRD7P3, PRELID3B, ZNF771, DIDO1, SLC22A5, SOX30, RXYLT1, CYP2A13, SALL1, PLCG1, SYNCRIP, ALOX15, UCHL1, PADI1, MLN, TCFL5, SLC2A11, ADAM30, GCNT2, ING3, SRI,
IFNB1, ICE2, METTL17, ACSM5, ASB7, USP16, GRAP, SF3B5, TERF2, SMC4, NMT1, EZH2, DNAH9, REV3L, RAB3GAP2, LRRC1, CA8, HLA-DMB, MCM10, LARS2, CCT8L2, UBE2D4, ZNF696, HEATR3, CENPI,
UCP3, CYP24A1, RAB11FIP2, CYP2F1, FOXG1, RAMP1, CD2AP, CHAF1B, MTMR11, SMIM14, COQ7, IFT81, MZT2A, SAMD14, MAST4, ARAP2, MSANTD2, PPP2R2D, DLG1, CCDC144A, RPL34, LY6G5C, MLXIP, PIBF1, RNF146,
SLC37A1, RCC1L

Decreased expression (272):
SPATA31F2P, HTR5A, ODF1, TAF6L, GLRA1, GABRA3, TCP11, ASS1, FBXW10B, KLF8, DNAH2, TMEM53, H2AP, GCKR, OR2B2, HCRTR1, KLKB1, ZNF682, DAZL, SRR, HOXD1, SARS1, OR2B6, CYP17A1, ACRV1,
CHAC1, HABP4, HTR1B, SLC38A2, MICU1, OVOL2, HECW1, P2RX1, ASCC3, HSPB3, LPAR3, PRKACA, TMEM35A, INSL3, BMPR2, MYH6, GUCY1A2, PID1, PAPSS2, CHODL, CDV3, MON1B, SOCS7, RNF25, KRTAP9-9,
ATG3, MEST, SPACA1, GABRB3, FBXW2, NDOR1, MMP17, SLC2A4, SRY, CACNA1B, SCN8A, MYBPH, ZNF223, IL37, RCAN2, ADRB2, KNG1, CACNA2D3, CCDC30, RSF1, PRKG1, CFB, MYL3, ACTL6B, CCNA1,
CEND1, ZNF263, SSTR3, PDHA2, CAV3, CLDN14, TEC, FRMPD1, ADAM20, NR4A2, NMNAT2, TSBP1, FAIM2, CRYBA4, RAI2, CSF3, VPS52, LTK, FRS3, ADGRE3, NDST3, GNAT2, GCDH, CLCN6, KIF1A,
HSPA6, HMGCL, CDK5R2, RUNX1T1, PRPS1L1, AZGP1, MAPRE3, EXOSC1, TDO2, AMIGO2, PRR34, ALOXE3, CHRM2, C8G, EPB41L5, CALB1, MLEC, SYN1, SMPX, RAB17, FGF21, FETUB, SERGEF, OR3A1, NPC1L1,
NDUFB2-AS1, MAP3K9, RAB5B, NEB, SCGB1D2, ADAMTS1, INHBE, ASCL3, GOT1, SCN9A, CRYBB3, CD47, RTN2, KLK6, NR4A1, KRT75, ZNF816, TRIM26, PRAMEF12, TTN, TULP2, HSPA1A, TNFSF9, OR1E1, VNN2,
HNRNPH3, RAP1GDS1, CSRP3, VSX1, FUT1, ARPC2, NUPR1, ULBP1, PLA2G2A, RABL3, C5AR2, CBLB, IRF3, SOX15, SCTR, PLG, XBP1, GTF2A1, CRP, NPPB, SSR2, ZNF639, RAB3A, CMKLR2, SOCS3,
PWWP3A, SCGB2A2, BCAT2, CSN1S1, ZNF442, ARHGAP28, SERPINA5, GP9, INSRR, SLC5A4, NAT8B, PARK7, ACSL1, ADM2, PCYOX1L, ALLC, BAK1, VWA1, POM121L2, VTN, NCR2, ACSL4, CTH, APCS, MKKS,
NKAIN1, COLGALT1, LDB2, ZIC3, IL15RA, TMPRSS4, UGT2B4, SH2D3C, FNDC11, HAX1, TTC1, RBMY2FP, CHRNB4, DPYS, TMUB2, FGR, LRTM1, CAMTA1, TECR, CHGA, TRPM2, RIMS2, SCN3B, CDH18, PTH2R,
PODNL1, TENM3, RETREG2, CHRNB2, GNG3, IL18BP, TECTA, LILRA3, HPR, IQSEC3, EGR3, SLAMF7, TRAPPC11, MYH13, LGALS4, SERPINC1, IRF1, APOA1, DEFB4A, TAF11, C4BPA, TNNT1, CREB3, KCNJ3, HTR1F,
C4BPB, PCDH12, VTCN1, WBP2, MEF2D, CELSR3, CYB5R1, RPS27, CXCR2, BRME1, ADGRA2, L1CAM, HPCAL4, RALA, KCNMB2, ARF6, MYH8, NRG1, ABCA12, ADGRB1, BCAS1, MYL2
